# LJP006 HCC515 24H-torin-1-0.12

Organism: Homo sapiens
Source: Enrichr library LINCS L1000 Chem Pert
Set type: genes differentially expressed after treatment with a drug or compound
Resource: https://clue.io/

Up-regulated or higher (53):
- ADA2 (adenosine deaminase 2)
- ALCAM (activated leukocyte cell adhesion molecule)
- ALDH3A1 (aldehyde dehydrogenase 3 family member A1)
- AQP1 (aquaporin 1 (Colton blood group))
- ARMCX1 (armadillo repeat containing X-linked 1)
- ARMCX2 (armadillo repeat containing X-linked 2)
- ASNS (asparagine synthetase (glutamine-hydrolyzing))
- BCAM (basal cell adhesion molecule (Lutheran blood group))
- BCL3 (BCL3 transcription coactivator)
- BEX1 (brain expressed X-linked 1)
- CCNG2 (cyclin G2)
- CD24 (CD24 molecule)
- CRIP1 (cysteine rich protein 1)
- CYTL1 (cytokine like 1)
- DSP (desmoplakin)
- EIF4B (eukaryotic translation initiation factor 4B)
- FN1 (fibronectin 1)
- FOLR1 (folate receptor alpha)
- FOSB (FosB proto-oncogene, AP-1 transcription factor subunit)
- GLS (glutaminase)
- GRN (granulin precursor)
- GSTP1 (glutathione S-transferase pi 1)
- HEBP1 (heme binding protein 1)
- IGBP1 (immunoglobulin binding protein 1)
- KRT7 (keratin 7)
- MARCKS (myristoylated alanine rich protein kinase C substrate)
- MSMB (microseminoprotein beta)
- MUC5AC (mucin 5AC, oligomeric mucus/gel-forming)
- NEFH (neurofilament heavy chain)
- NMNAT2 (nicotinamide nucleotide adenylyltransferase 2)
- NOP53 (NOP53 ribosome biogenesis factor)
- OGT (O-linked N-acetylglucosamine (GlcNAc) transferase)
- PTPRN2 (protein tyrosine phosphatase receptor type N2)
- PTPRO (protein tyrosine phosphatase receptor type O)
- RALGDS (ral guanine nucleotide dissociation stimulator)
- RAMP3 (receptor activity modifying protein 3)
- RELB (RELB proto-oncogene, NF-kB subunit)
- RPL31 (ribosomal protein L31)
- SCGB1A1 (secretoglobin family 1A member 1)
- SCNN1A (sodium channel epithelial 1 subunit alpha)
- SNHG32 (small nucleolar RNA host gene 32)
- SPINT2 (serine peptidase inhibitor, Kunitz type 2)
- ST6GALNAC2 (ST6 N-acetylgalactosaminide alpha-2,6-sialyltransferase 2)
- SYT1 (synaptotagmin 1)
- TACSTD2 (tumor associated calcium signal transducer 2)
- TARP (TCR gamma alternate reading frame protein)
- TCEAL2 (transcription elongation factor A like 2)
- TMEM35A (transmembrane protein 35A)
- TNFAIP2 (TNF alpha induced protein 2)
- TP53I3 (tumor protein p53 inducible protein 3)
- TPD52L1 (TPD52 like 1)
- TSC22D3 (TSC22 domain family member 3)
- ZNF185 (zinc finger protein 185 with LIM domain)

Down-regulated or lower (36):
- A2M (alpha-2-macroglobulin)
- ABCC5 (ATP binding cassette subfamily C member 5)
- AFP (alpha fetoprotein)
- ALB (albumin)
- CASP6 (caspase 6)
- CASP7 (caspase 7)
- CCL2 (C-C motif chemokine ligand 2)
- CDC25A (cell division cycle 25A)
- EREG (epiregulin)
- FABP1 (fatty acid binding protein 1)
- GBP1 (guanylate binding protein 1)
- IGFBP3 (insulin like growth factor binding protein 3)
- LIMCH1 (LIM and calponin homology domains 1)
- LTF (lactotransferrin)
- MITF (melanocyte inducing transcription factor)
- MMP12 (matrix metallopeptidase 12)
- MMP7 (matrix metallopeptidase 7)
- MREG (melanoregulin)
- MYBL2 (MYB proto-oncogene like 2)
- NAT1 (N-acetyltransferase 1)
- NDN (necdin, MAGE family member)
- PDGFRA (platelet derived growth factor receptor alpha)
- PIK3R1 (phosphoinositide-3-kinase regulatory subunit 1)
- PRKACB (protein kinase cAMP-activated catalytic subunit beta)
- PSPH (phosphoserine phosphatase)
- SCD (stearoyl-CoA desaturase)
- SDC2 (syndecan 2)
- SERPINE2 (serpin family E member 2)
- SLC16A3 (solute carrier family 16 member 3)
- TF (transferrin)
- TFAP2B (transcription factor AP-2 beta)
- TFRC (transferrin receptor)
- TLR4 (toll like receptor 4)
- TMEM158 (transmembrane protein 158)
- TNC (tenascin C)
- USP6NL (USP6 N-terminal like)
